Set: MCF7 TRIAMCINOLONE ACETONIDE 10UM 24H
Species: Homo sapiens
Database: Enrichr library Sciplex Drug Perturbation Signatures 2025
Set type: genes differentially expressed after treatment with a drug or compound
Resource: https://jaspar.elixir.no/

Up-regulated or higher (500):
HLA-E, CCND3, AGTPBP1, CALCR, BCL2L1, CARD8, TOP2A, BABAM2, ASTN2, KRT6A, RORA, CMBL, MMP16, TOGARAM1, PIEZO1, AKR1A1, SPRED2, WWC3, RAD23B, NOS1AP, DDIT4, BRD10, ALCAM, CBX4, CPNE3,
SYT12, CYRIB, MAN1A1, HERC3, ENPP1, FRYL, MTDH, RPS6KB1, PTPRN2, MRFAP1, CFAP97D1, KTN1, MCM9, SAMD12, NAMPT, ASH1L, JAK1, MT2A, SLC25A5, SLC6A4, GSE1, PLCXD3, PRRC2C, ITFG1, GNAS,
LAMC1, MYL6, BCR, AGR3, PACSIN2, ITSN2, BMP2K, AKAP13, ACTR2, SYTL4, ARHGAP24, FGF13, PRICKLE2, ATP8A2, AP3B1, SFXN5, INTS7, IMMP2L, BIRC5, TOM1L2, TSC22D2, ARK2N, SHLD2, EPB41L5, RPL9,
WWP1, WWP2, PRKCE, ANXA2, PRKRIP1, ZHX3, R3HDM2, STK4, VMP1, ZNF91, RAD9A, RBM25, NFIB, CAPN9, SUCO, ELOB, DOCK5, PARD6B, BRAF, PAN3, MAST4, MAP4K3, RGS17, TBC1D22A, GRAMD1A,
MYO1E, UBN1, CALM2, KRT19, FGF18, PIKFYVE, OLA1, STOM, TRIM37, SQLE, MAFB, PAPSS2, NEURL1, FLVCR2, COL5A1, TTC39C, COBL, SMIM14, KRT18, SEC23A, CANT1, PTCD3, LYPD6B, ZNRF3, TPM1,
SASH1, PROC, RAB33B, PPM1E, GPRC5A, SLC23A1, ARRB1, ZNRF1, HIF1A, ZNF292, MCCC2, AGR2, RPL38, GYS1, LPP, MPP2, BUD23, ELOF1, ZNF407, SEC24B, RAB3D, ABHD2, RBM15, ABCC1, RPL23A,
PI4KA, YWHAQ, LARP4B, PCSK6, PSMD1, RET, CRY2, TASP1, HSPA8, FXYD3, STXBP5, CAPNS1, WAPL, MSI2, PARP9, DSPP, IL6R, KPNA2, ELF3, NT5C2, DNAJB6, EFCAB14, MLPH, NQO1, SENP5,
ABHD17C, SDC4, PRLR, SEC13, CPA6, SH3BP5, RAB11FIP1, SHROOM3, REEP3, CENPM, MYO10, ASAP1, ELOVL5, PISD, SIN3A, CLOCK, CPEB4, PIK3R1, ATF7IP2, FIGN, TEX2, KPNA3, TNS3, PLSCR1, SF3B1,
ERRFI1, NEBL, ABHD12, ATP2A3, TXNRD1, CTSD, USP6NL, FBXW11, PDXK, CTCF, NAV1, MRTFA, B3GALNT2, CHPT1, BBX, PLPP1, RERG, MRPL57, HOOK2, KRT10, TUBD1, SLC22A23, RC3H1, MYPN, CDC14A,
LARGE1, GAPDH, GNA12, STK39, PLXND1, CHST11, BICD1, SIL1, SYDE2, ABL1, LNX2, UGDH, IFI6, INSR, BRWD1, SLC25A24, NEDD4L, YWHAB, CA2, METRN, GLIS3, FOXP4, VDAC2, BOD1L1, PTPRJ,
OSTM1, AKAP9, COL4A5, ECE1, DLG5, LAMA4, GSK3B, ARRDC1, EEF2, USP3, AGAP1, RBM3, NVL, PPHLN1, DOCK4, NFE2L1, LURAP1L, SLC26A2, ELAPOR1, HRNR, CALML5, DNAJC7, MAP3K1, PGCKA1, NHSL1,
GALNT15, RUNX1, CCL5, NSMCE2, MEIS1, TPBG, SERPINA3, HDAC8, SPECC1, COPG1, ITGB6, PPP3CA, PPP6R3, CDC25C, NCOR2, XBP1, SLC16A6, TBC1D8, UBR5, SET, NUP188, AFF3, EHMT1, CMTM8, SMG5,
SDCCAG8, BTBD7, TPX2, FOXP1, DHDDS, ACACA, FHIT, RCL1, SCAF11, GNS, NPM1, MPHOSPH10, PTPRE, ZMYM4, DIAPH2, SLC12A2, MON2, SLC9A1, MACROD2, OVOL2, MACROD1, HACD2, WDR59, RARA, EXPH5,
AKAP1, GALNT6, RSRC1, HSPD1, UBL3, KLF3, CBR4, GREB1L, SPSB1, TBC1D15, RABEP1, LGALS3, ACIN1, ANKRD11, ZBTB16, NCKAP1, SGK3, ZFYVE16, EMP2, ZNF217, FLNB, ZZEF1, ARHGAP32, EAPP, CTBP2,
SULT2B1, HDGF, RAB3GAP1, NDUFAF6, SYBU, ZNF710, LDLRAD3, VPS39, KHSRP, EIF4G3, ABL2, ASAP3, HNRNPD, MYBL1, AAK1, HPCAL1, IL13RA1, ZFHX3, SGPP1, KRT13, MACO1, GPHN, PHACTR2, ZFAND3, KCND3,
LYPD6, SLC38A1, EMCN, BCAS3, DDX46, INTS3, YPEL3, PSD3, TBL1XR1, FAF1, CD59, DDB1, ELP4, AKAP8, MAPT, CENPF, SOX9, RBM47, LRPPRC, HERC1, STC1, MICAL2, EML5, VAV2, FOXK2,
PIP5K1A, CENPE, SYNPO2, CDC42SE1, PPP1R12B, BCL6, DNAJC15, PPP3CB, AP4E1, HIPK2, EPS8, FKBP5, THADA, LSG1, ATXN7L1, PRPF38B, MAP2K5, GLCCI1, CLIP1, PPM1H, ANAPC11, DYNC1LI2, ATOSA, RFX7, SREBF2,
SNTB2, SULF2, SLC38A2, KIAA0232, KLF9, ARFGEF2, TMEM164, CCDC186, DTNB, DPEP2, PLEKHB2, ITSN1, ZNF124, NPRL3, FASTKD4, NAA25, POGZ, FTH1, NEDD9, APBB2, TOP1, NDUFS4, GPC6, TYW1, SUMO2,
DOP1B, SRGAP2B, SLC25A26, MUSK, UBE2G2, SLC35H1, TPD52, AHNAK, HELZ, DNM2, GRINA, MYOF, SLC4A8, SEC24D, MAPKAP1, SFMBT2, FZR1, CLTB, SH3BGRL, SCFD2, MBOAT1, MEAF6, KRT8, MKLN1, EEIG1,
GALNT2, BATF, TASOR2, EPS15, GREB1, SLC52A2, NRG3, UBE2H, ILRUN, TRIM44, PTPRK, TRAM2, CSNK1A1, NCOA3, SERINC5, SLC35D4, P4HA1, PCDHB16, NPC1, RPL7L1, PACS1, PLEKHF2, PSMD12, LYST, JAK2

Down-regulated or lower (499):
NMD3, CHSY1, SCD, REEP5, HERC4, ADGRG6, TENM3, IGFBP5, MRS2, DICER1, SRRM2, UTRN, ATXN1, TMED8, PREX1, PALLD, RNF24, PLEKHH2, RHOC, BRCA2, ATRNL1, EPHA4, BRIP1, SLC43A2, RCOR1,
RPS6KA5, TPM3, DENR, VAV3, REV3L, ABAT, HMCN1, NR3C1, IGFBP4, INPP4B, GULP1, RPL36, ENSA, RPL30, FAM168A, DCDC2, LMX1B, RERE, AP2B1, MCU, COX6C, COBLL1, SLC4A7, SYT1, TENT2,
USP32, TOP6BL, GRID1, AP2M1, ESR1, IGSF1, IQANK1, BRCA1, MYO16, ATP9A, TAF15, AMBRA1, PITPNC1, NOTCH3, PATJ, RPL36A, TNPO1, GOLGA2, FNBP4, AHCYL2, EZR, SEMA3C, SVIL, BLTP2, RACK1,
NRIP1, TRERF1, BIRC6, SMCHD1, DIP2C, RPL37, LUC7L, ARPC4-TTLL3, RTN4, LMAN2, EDF1, CSDE1, SKA2, ZDHHC12, SLCO3A1, CLIC4, ELP2, RPRD2, HSP90AA1, NCKAP5, PLK2, RMND1, TMSB10, MGP, IGDCC3,
SYTL2, RPS19, CERS2, FLNA, FRAS1, LONRF2, SP3, NCOA2, VPS8, CACNG4, TMBIM6, VPS72, CEP95, TECPR2, MYH9, CLSTN2, NAALADL2, ASXL1, LY6E, EEIG2, KCNK6, TRIP11, LITAF, AFG3L2, RPL27A,
EXOC6B, XYLT1, MAP3K20, ATP9B, GRHL2, SYNGAP1, HAT1, DCTN4, LNPEP, NPAS3, HDGFL3, SPATS2, THRB, ACTG1, NCAM2, CAND1, KDM5B, CCND1, DDHD1, MALRD1, ABCA12, EXOC4, MAGI3, TMEM64, IGF1R,
UBC, PRKG1, GNGT1, LTBP1, NCAPD2, SGCG, LUZP1, RAB30, RPL13A, MBOAT7, TCF7L1, MPHOSPH8, MGAT5, SLTM, CHD3, USP37, SMARCC1, TGFB1, RAD21, TAPBP, EIF3H, LMNA, CHD6, HIP1, FBXO11,
PRKCSH, HMGN1, TBC1D5, KIF13A, JUP, KYNU, MICU2, SFXN2, ZNF609, UBE2B, KMT2C, SLC4A10, DHCR7, NAP1L1, PBX3, CAMSAP2, SACK1H, DNAAF9, UBA2, EVL, CFAP44, ENOSF1, USP14, TUBB, TCF7L2,
CRK, ITGB4, PDIA4, RHOBTB3, ARID2, PKM, NR2F2, SYNE2, MED13, MYO5A, PBX1, JARID2, AREG, RAB31, BMP7, RPS6, PPIB, SLC39A6, UBTF, PRAG1, SPOPL, ESYT1, TNRC18, WWOX, RPS8,
RAD51B, TMPRSS4, PMEPA1, MFSD12, POLE2, RAB11FIP3, CTNND2, SPTSSB, IST1, APOD, RPL15, COA1, MSH2, RNF130, DENND1B, ADCY1, DNMT3A, NECAB1, IPO9, XPO1, BRI3BP, VTI1A, PGR, CDK6, DEPTOR,
DENND1A, TGOLN2, RPL18, ZC3H13, CNKSR3, CHD1L, SAPCD2, HSP90AB1, ATXN7, ACOD1, CCDC170, KIF21A, NRCAM, FKBP4, ENO1, BCAS1, SUCLG2, PRR11, ADNP, UVRAG, SMURF1, SLC6A6, DST, RPS2, ELOVL2,
MKI67, YWHAE, SLC20A2, RNF38, PRKAR1B, ISG20L2, SETDB1, ZNF148, NSD1, SHTN1, RPL32, GALC, ADGRG1, ABCA5, SHANK2, PAWR, SLC6A14, ETF1, DCAF11, BPTF, NPNT, AMIGO2, NEO1, DAAM1, TANC2,
RPS17, NF1, RPS29, APLP2, MECOM, LGALS3BP, DNAJC1, TRAP1, SLC7A2, IQGAP1, ARID1A, FGF12, RALGPS2, TACC1, RPS21, ACBD6, MRPL13, HACD3, TAOK3, TET3, RPL12, RAD51C, HS6ST3, PCED1B, FREM2,
PARD3, MCM10, DNAJA1, ACTN4, LLGL2, HSP90B1, PDE8A, ARTN, FRMD5, UBR2, MAP7, BTBD9, CENPB, MAML3, MYO5C, PLXDC2, CHLSN, ROBO1, CREBBP, ST8SIA4, GOLGB1, S100A11, NEK7, SENP6, MZT2B,
MLLT3, GATA3, RPSA, NELFCD, DCLK1, FNBP1, SCAI, TSC22D1, PPDPF, PCNX2, SCUBE2, ENAH, PKP4, BCL2, MAP3K5, APPBP2, RPL7A, SMURF2, HECW2, SACK1B, WWC2, MB21D2, EPS15L1, FAM133B, DSCAM,
ITGAV, ARPC2, CDK5RAP2, USO1, CMSS1, SMYD3, ZMYM2, SRPK2, RPL35A, MACF1, FAM222B, SAMD1, AMZ1, UBAP2, GLYR1, DHX40, UBE4B, POLK, PIP4K2A, CCSER1, NFAT5, PTMA, H3-3B, CLTA, PLCB4,
TIAM1, SETX, HIVEP3, HS3ST3A1, TET2, ANKS1A, FTL, ERC1, CASK, RNF43, RASSF8, CDV3, COMMD10, CD81, THOC7, EPHA7, RPL35, NHP2, GPD2, IFNAR1, PFN1, MMS22L, PEAK1, EXT1, RAP1B,
EID1, MCM3AP, STAU1, CLASP1, GFRA1, TFF1, LRP1B, IRS1, SEPTIN9, TUT7, KANSL1, ACTN1, BSG, RPL28, MYH14, SPTLC2, TRIO, TATDN1, RPLP0, TGFB2, BASP1, ADIPOR2, BMPR2, CSE1L, SOX4,
TMEM120B, CYBA, SATB2, SLC9A7, NUMA1, RPL8, EXOC5, TUBA1A, ITGB5, SH3RF1, PPM1D, LMBR1, RPL37A, AVL9, ARSD, ALMS1, RPS12, PITPNA, TNFRSF11B, MACC1, EIF4G1, SPIDR, PPP2R5E, XRCC5, ADAMTS19,
LSM14A, ANKS1B, CALR, THSD4, DNAH14, TANK, PTBP2, USP54, RNF216, MRTFB, ITGA2, TRAM1, SIDT1, CDK19, TMED10, RALY, AK1, ITPK1, PSMF1, GNPTAB, MAP3K2, ERBB3, SIPA1L1, CANX
